Gene set: MAP2K3
Species: Homo sapiens
Database: Harmonizome dataset LINCS L1000 CMAP CRISPR Knockout Consensus Signatures
Description: mitogen-activated protein kinase kinase 3. The protein encoded by this gene is a dual specificity protein kinase that belongs to the MAP kinase kinase family. This kinase is activated by mitogenic and environmental stress, and participates in the MAP kinase-mediated signaling cascade. It phosphorylates and thus activates MAPK14/p38-MAPK. This kinase can be activated by insulin, and is necessary for the expression of glucose transporter. Expression of RAS oncogene is found to result in the accumulation of the active form of this kinase, which thus leads to the constitutive activation of MAPK14, and confers oncogenic transformation of primary cells. The inhibition of this kinase is involved in the pathogenesis of Yersina pseudotuberculosis. Multiple alternatively spliced transcript variants that encode distinct isoforms have been reported for this gene. [provided by RefSeq, Jul 2008] (NCBI Entrez Gene Database, 5606)
Link: https://ncbi.nlm.nih.gov/gene/5606
Set type: gene perturbation
Association: gene-gene associations by differential expression of gene A following perturbation of gene B
Measurement: gene expression by L1000 assay

Increased expression (250):
BAMBI PLAAT4 TRIB2 TACSTD2 APLP2 IFI44L TMT1A S100A10 IRS2 SFRP1 CX3CR1 GATM CAMK2N1 TNFSF10 TBC1D31 CXCL10 RAB4A ABLIM1 SLC4A4 MAFB PDZK1IP1 BST2 PRDX2 NTRK2 TFAP2C
MAOB CNN3 FN1 SERPINA1 SLC7A7 LGALS2 GJA1 CXCR4 NEAT1 HTRA1 CRISP3 RTN1 SMAD3 ENC1 GANAB OAS3 FEZ1 CSRP3 GBP2 GBP1 VAMP8 WWC1 SORL1 RIN2 DNAJA3
NRGN TAOK3 CCR1 PALLD KRT7 MAP4K4 HNMT DKK3 IFI44 GRB7 PSMB9 MEIS1 ARHGDIB CAST KIF20A SORD TNS3 S100A14 PDIA3 PAK1 GAPDH RNASE6 COL4A2 CD44 SLC2A5
F13A1 KCTD12 CD9 YWHAH ARNT2 NUSAP1 ALDH6A1 PLAU CXADR FBP1 SERPINE2 SPARC WNT5A XIC CANX AHNAK NFIB CST1 OAT CD99 CLEC7A MMP7 DHTKD1 EPAS1 MX2
F2R AHCYL1 MSRB2 MBOAT7 CDC14B GOLM1 IFI16 LAPTM4B C1orf115 CPE TST PRKCB GPRC5B PRKAR2B ALDH4A1 ALDH7A1 AKR7A2 RAD23B RFNG FXYD3 PFKM NPL ACO2 NFE2L3 SOBP
PPP3CA IFIT1 MX1 TPM1 PDAP1 RCBTB2 CXCL11 NLRP2 GIMAP4 DUSP3 ZHX2 GLUL GZMA BAG3 LEF1 SLC1A3 BPHL ARHGAP29 CFI SNX10 GPX1 SLC37A4 NID1 YBX3 RAB13
PEA15 PSAP SEPTIN8 COLEC12 LPAR6 COG7 NPTXR DNAJB6 ATP1A1 RNF130 GLUD2 NCALD RHOB LDOC1 FGFR3 CKAP4 CPVL C3 FOXN3 ADAM10 TJP2 C1R PDGFC CDH11 LAMP1
GABRP CASP1 LMO2 DAP CHST15 FHL1 RARRES1 SHC1 ATAD2 EXT1 SCARB2 CD40 ANOS1 IDH2 CCDC92 ARHGEF6 PCTP ACTN1 GATA3 BCL6 TRIP6 SCP2 OAS2 VCAN VDAC1
MNDA PDZK1 RTP4 IFIT3 TAL1 LTF BTN3A2 NELL2 RASGRP1 PRKAG2 SOX9 PPFIBP2 SLC24A3 PAICS PIK3IP1 ERAP2 TYMP FCGR2A FXYD2 GM2A COL7A1 CRYBG1 SIRPA SPOCK1 PDLIM3
LAT2 SOX4 MMP11 STON1 DDR2 CD93 ST6GAL1 DEFB1 GNLY DAZAP2 SERPINH1 AIF1 C1RL AP2M1 HEXB ARF3 USP18 S100A2 NUDT4 MYH9 CCNB1IP1 CSF1R ANXA2 CYBB PF4

Decreased expression (250):
PENK, TXNDC9, AREG, TAC1, DNASE1L3, UGDH, GLS, CXCL12, CASP2, IFRD1, PCP4, STC2, RELN, JMJD6, TVP23B, SLC19A2, MALL, AKAP12, MCOLN1, STMN2, SLC18A1, CHAC1, FTH1, SPAG7, CXCL8,
PCNA, EIF1AY, FOXD1, CA4, FAM3C, HSPA13, GATA6, MNAT1, MIR22HG, KRT20, EOLA1, SLC2A1, TFF3, KIF1A, VPS4B, MFAP5, NUP58, COMP, ABCB1, GCH1, PCDH9, RAB21, PLAGL1, DNAJB9, CYP1B1,
CACNA2D2, FRZB, CXCL5, CDH2, LEFTY1, TIMM22, CCL21, CCDC59, CD2AP, DUSP2, ATP1B3, CCL20, ELN, IL33R, ATP8A1, RPS4Y1, ESR1, CDKN1A, IRF4, SV2C, CKS2, HNRNPL, SCAF8, FAM30A, CALCA,
MAB21L2, TPBG, JAM2, WTAP, ASCL1, BDKRB1, DCN, NEFM, CHGB, ANO3, CDC20, SUCO, MINK1, CD320, DDX3Y, CLIC3, HGF, RGS2, SLC35G2, CFD, ACKR3, TSPAN13, DYRK3, ITM2A, STAT5A,
CCL18, TNPO1, FZD10, DLGAP4, TTC39A, CRYBG3, TUBB4B, MMP3, GPX2, RARRES2, CYBA, HAS1, ACAA2, RNH1, STK26, TOR1AIP1, EOLA2, CPB1, CCNC, RGS3, VBP1, TMF1, MFAP2, PTGDS, SMAD7,
CYB561, YWHAE, SLC25A14, IL24, LUM, TUBB3, ARMCX6, PTHLH, RB1CC1, SPRR2B, CTH, TIPRL, ZBTB11, TXNL4B, KLF10, SPRR1B, IER3, SPRR1A, PLSCR4, CFH, SMAD2, DOK5, PDCD4, ARMCX1, DHX15,
UBE2J1, FBXL12, TDO2, ARMCX3, MAN1A1, IL3RA, NEFH, AKR1C2, TRIM36, SEMA3C, PHACTR2, AKR1B10, DCX, CPEB1, HDAC9, RNF138, COX7A1, CALR, MT1M, CR2, KDM3A, FAM162A, HPGD, PPM1D, CXCL6,
CDX1, ZNF587, MRM3, BMP6, SLAMF1, TTC19, CAPN6, NECTIN3, KRT16, ZBTB1, IL13RA2, SMNDC1, UGT2B17, KRT14, RAD21, NDEL1, PSMC6, COL2A1, DEF8, TXNL1, BMP4, PRRC2C, MPZ, COX7A2, VAV3,
AVL9, AGPAT5, COX10, TSC22D2, CLIC2, STRN3, RGS5, COPS3, PRPH, PFDN4, GRB14, GPRC5A, RAB11FIP1, AQP8, CD177, CCND3, POPDC3, PDE4D, ATP2B1, CTNND1, UGCG, CHUK, ADGRL2, IGFBP6, NAMPT,
FCN3, IL4R, INA, LETM1, WIF1, REV3L, ATG14, PELO, EIF1B, ZCCHC10, SLC26A3, YRDC, ASPN, LRRC49, TLCD3A, ACSL4, IER3IP1, PLS3, SLC35D1, ARFGEF2, TCL1A, DLK1, USP7, PDGFD, PIMREG
